Organism: Homo sapiens
Source: Harmonizome dataset LINCS L1000 CMAP CRISPR Knockout Consensus Signatures
Set type: gene perturbation
Association: gene-gene associations by differential expression of gene A following perturbation of gene B
Measurement: gene expression by L1000 assay

Increased expression (250):
ESR1, COQ8A, FIS1, OLFM1, HOXC6, CCL19, STEAP1, NRN1, TFF1, CPVL, BEX1, NPY1R, TFF3, AKAP7, CKS2, ZBTB18, PTP4A2, CXCL12, MRPS16, FBXO5, SNHG32, RPS4Y1, CST3, FBXO11, LYN,
LGALS13, TSPYL5, UGCG, RLIG1, AKR7A2, TXNDC9, RELN, PROM1, SIVA1, PLK1, TFPI2, SELENOW, FADS1, CDKN2C, GPX3, LTB, APOA2, ST3GAL6, ZNF226, RMI1, PXMP2, RXYLT1, ARID4A, TMT1A, AHSG,
SF3B5, SLC27A5, CYP2E1, CYBA, POLE3, GINS1, CLEC11A, MLF1, GRB14, PLAAT1, ADRA2A, AMD1, CDH2, RAMP1, DLGAP5, MYBL1, MPHOSPH9, THYN1, ELOVL2, PECR, SACS, ITGAE, ELK3, TBC1D9, PBK,
LIPT1, HSPA14, PLOD2, LTF, TBPL1, DPY19L2P2, CEP43, RWDD1, RPS14P3, TRAPPC4, SSBP2, MAD2L1, GZMK, LSM4, MAT2A, SLC26A2, ENPP1, ELOVL5, C1orf174, RFC3, SERPINF1, SKP2, CGRRF1, DIO1, PCCA,
AOX1, GNG12, GTPBP8, COA1, UCHL1, LGR5, ZNF274, KRCC1, WWOX, CRY1, ZNF529, CDCA4, RPA3, RDH11, TXNL4B, MT1F, RSRP1, RPL36AL, KANSL2, CEP15, FMO3, ITPR3, BBS10, CROCCP2, UAP1,
PTDSS1, ITGB3BP, DCPH1, PTTG1, DBF4, DNAJC9, HS3ST1, PAH, NUP58, YME1L1, SLC37A4, ABI3BP, HMMR, ASRGL1, CAPN6, EEF1D, TEX10, MYCN, TFPI, ATP5MG, PAQR3, COMMD8, STMN1, ATF1, CCNB2,
CFP, OPHN1, TMEM38B, CRIP1, PPP1R2, SAXO6, BIRC5, DPM3, APMAP, NME4, NUCKS1, KCNN2, CCNG1, HBS1L, AP2S1, ATP5MJ, TXLNA, MS4A6A, ZNF468, HP, H2AZ2, PCP4, ASCL1, POLR2I, NUP43,
POLE2, ERGIC3, TXNIP, LBR, KLHL23, ISCA1, SNRNP25, EPAS1, LST1, KCND3, PAN2, RGS10, POLR3K, DHFR, SLC5A6, PRKCB, TENT5C, PIMREG, TACC3, SPA17, IGF2BP3, APOA1, GINS2, SLC25A6, ANXA6,
RFK, TIMM9, VRK1, ITIH3, LSM3, SHLD2, GET1, FUCA1, HAND2-AS1, ABCC4, SERPINC1, TIMM22, COX16, ARMCX6, POLR2G, LOC283683, VIM, FAM216A, NIT2, ABHD10, ACTR6, CRYL1, GPN3, DHDDS, GNG10,
CD2, ATP8A1, PPP1R1A, TRAPPC2L, ANKRD46, HSF2, HMGN4, CENPX, THAP12, ACAD8, SORD, RNASEH2A, PCNX4, SLC3A1, TUSC3, MEG3, TMEM14B, ALG5, PLA2G2A, CRYZ, NDUFB1, ZBED8, LSM6, RNFT2, CTNNAL1

Decreased expression (249):
CHAC1, IFI27, RGCC, BMP4, KLK10, CA2, SERPINB2, MAGEA3, CD74, ALOX5AP, KRT14, CXCL10, AREG, MX1, IFI44L, CRABP2, JCHAIN, SOX9, HS2ST1, GJA1, H1-0, C1QA, CPA3, C1QB, IFIT3,
NR2F1, AQP3, ITGA6, HSPA2, IFI6, TUBB2A, SPATS2L, LGALS3BP, KLK11, OSBPL10, FABP4, SLC16A1, RNF167, CX3CL1, CAMK2N1, COL5A2, INHBA, RHOBTB3, GPNMB, CEACAM6, TPBG, SNAI2, RNASE1, CADM1, MYOF,
TPD52, IFI44, NLRP2, POSTN, AUTS2, ATF3, SIRT3, IFIT1, XIC, SERPINB5, CXCL11, KRT17, KLF5, OASL, HERC6, THBS2, OAS3, MVP, HTRA1, ECM1, IGFBP2, ISG15, HLA-DRA, CALB1, ID3,
PPL, GASK1B, LAPTM4B, PPP1R15A, TRIM29, NEDD9, SULF1, TSPAN3, PLBD1, PIEZO2, SUPV3L1, PLVAP, GPX2, FLT1, IL1B, OAS1, HMGCS2, GBP1, CXCL2, COG7, OLFML2A, RTN2, CEACAM1, CD36, BGN,
CRYBG1, EPS8L2, SPINK1, SYNPO, EREG, IRF9, CST1, SIK1, SLC39A8, CELSR1, CDH11, GPRC5A, MAP7, OSBPL2, HLA-DRB1, ASNS, CXCL14, NEBL, USP18, SEC14L1, SCNN1A, MCL1, PMP22, VSIG4, LIF,
TYMP, ZNF395, AHCYL1, NEAT1, RIGI, STAB1, IFITM1, HSPA9, OAS2, SLC6A8, TRIB2, VWF, CXADR, IFI35, KLK6, UBE2L6, KLF4, TNFSF10, PEA15, JUNB, COLEC12, S100P, H2BC5, WARS1, PEG10,
SLC3A2, RTP4, GPM6A, IGLL1, PLK2, SAMD9, HLA-B, CLTB, SLC7A5, MYH9, INHBB, KCNJ2, APOD, SPP1, HSD11B2, IRF7, AIM2, NTRK2, SLC12A2, MMP12, GARS1, RRS1, SFRP4, AEBP1, PAPSS1,
RND3, GBP2, DKK1, CXCR4, PTPRO, CSF1, TMEM259, IVNS1ABP, DSP, KLK8, COL5A1, EGR2, CHD7, A2M, CRYAB, FABP5, ATF4, FOSB, RGS16, NDNF, EMP1, NOTCH1, TGFB3, TGFB1, WFDC1,
RCAN1, RELB, TRIB3, PPP1R10, JAG1, RAPGEF2, CASK, ZYX, TENT4A, KANK1, DIPK1A, ACTB, FZD5, CLC, CLEC2B, FKBP9, TRIM22, GNAI1, CCN2, TRAK1, G6PD, TACSTD2, PRSS21, NPAS2, DHRS2,
IFIH1, RSAD2, CREB3L2, SPATA20, LAMP3, SCPEP1, CEACAM5, WNK1, PLXNA1, LRRN3, DDX60, DAAM2, CYTIP, CHST15, FBLN1, RAB5C, HSPA1A, TNFRSF21, NCSTN, GRB7, SIRPA, TPP1, BMP2, SH3GLB1

Gene list: PTGDR2
prostaglandin D2 receptor 2. This gene encodes a G-protein-coupled receptor that is preferentially expressed in CD4+ effector T helper 2 (Th2) cells. This protein is a prostaglandin D2 receptor that mediates the pro-inflammatory chemotaxis of eosinophils, basophils, and Th2 lymphocytes generated during allergic inflammation. Single nucleotide polymorphisms in the 3' UTR of this gene have been associated with asthma susceptibility.[provided by RefSeq, Mar 2011] (NCBI Entrez Gene Database, 11251)
Link: https://ncbi.nlm.nih.gov/gene/11251
